Gene list: BRD-K73688688
Species: Homo sapiens
Database: Harmonizome dataset LINCS L1000 CMAP Chemical Perturbation Consensus Signatures
Set type: small molecule perturbation
Association: gene-small molecule associations by differential expression of gene following small molecule perturbation
Measurement: gene expression by L1000 assay

Increased expression (38):
SLC27A3, PEX2, SKIL, SYCP2, STK3, MX2, COX17, CRISP3, CHN2, PTGDR2, PLSCR3, BACE2, PPP2R5A, OASL, PTPN3, NUAK1, ZDHHC6, SLCO3A1, PROM1, OAS2, LDHA, NXN, CORO7, MGMT, COLEC11,
DYNC2H1, PXMP2, AIMP2, CD93, COX6B1, LAMA5, C21orf91, GGCT, MIS18BP1, TCF4, PPFIBP1, ARL2, TPH1

Decreased expression (62):
PSMD2, LRRC41, SOX10, CHERP, CA1, SFRP5, GRM7, HECW1, LRIG2, CADPS, SLC5A7, FGF13, RPS25, MT1X, EPHA5, ULK4, HACD3, ZFY, SPINT3, RFPL2, SPOCK3, LUZP2, DHRS7, PTGFR, IFNA21,
ADGRB3, PARK7, SCN11A, RPSA, CYP2F1, FAM184A, LRRTM4, EFR3B, RPL14, MT2A, NRXN1, CNR2, TRAF3IP3, ARHGEF26, MSH4, CALCB, PTCH2, ASTN1, CSPG5, MME, GVINP1, ABCG2, KLF8, TRIM36, SLC25A38,
RRP12, KCNB1, BAIAP2L2, DLGAP1, NRN1, NCBP2, EDDM3A, ZNF205-AS1, SLITRK3, EIF3D, FADS3, RPH3A
